Organism: Rattus norvegicus
Source: Enrichr library TG GATES 2020
Set type: genes differentially expressed in rat or human cells and tissues after a compound
Resource: https://toxico.nibiohn.go.jp/english/

Genes (34):
- LOC102546992 (uncharacterized LOC102546992)
- Dpy19l4 (dpy-19 like 4)
- Slc16a6 (solute carrier family 16, member 6)
- Chmp4c (charged multivesicular body protein 4C)
- LOC102555400
- Ccnl2 (cyclin L2)
- Clec4a2 (C-type lectin domain family 4, member A2)
- Akr1c1 (aldo-keto reductase family 1, member C1)
- Zfp212 (Zinc finger protein 212)
- Mafb (MAF bZIP transcription factor B)
- Rbm39 (RNA binding motif protein 39)
- Arsb (arylsulfatase B)
- Rdx (radixin)
- Sigmar1 (sigma non-opioid intracellular receptor 1)
- Col8a1 (collagen type VIII alpha 1 chain)
- Parp9 (poly (ADP-ribose) polymerase family, member 9)
- Pdp2 (pyruvate dehydrogenase phosphatase catalytic subunit 2)
- Rbm6 (RNA binding motif protein 6)
- Nceh1 (neutral cholesterol ester hydrolase 1)
- Igtp (interferon gamma induced GTPase)
- Duoxa1 (dual oxidase maturation factor 1)
- Dact2 (dishevelled-binding antagonist of beta-catenin 2)
- Alas1 (5'-aminolevulinate synthase 1)
- Chn2 (chimerin 2)
- Lancl1 (LanC like glutathione S-transferase 1)
- Rcan2 (regulator of calcineurin 2)
- Plce1 (phospholipase C, epsilon 1)
- Pdpk1 (3-phosphoinositide dependent protein kinase-1)
- Cdh17 (cadherin 17)
- Tp53inp1 (tumor protein p53 inducible nuclear protein 1)
- Stbd1 (starch binding domain 1)
- Trim24 (tripartite motif-containing 24)
- Dhfr (dihydrofolate reductase)
- Rec114 (REC114 meiotic recombination protein)

Gene list: 3hr clomipramine
